# TPST2

Organism: Homo sapiens
Source: Harmonizome dataset CM4AI KOLF21J CRISPRi Gene Perturbation Atlas
Set type: gene perturbation
Association: gene-gene perturbation associations by differential expression of gene A following perturbation of gene B
Measurement: gene expression by RNA-seq

tyrosylprotein sulfotransferase 2. The protein encoded by this gene catalyzes the O-sulfation of tyrosine residues within acidic regions of proteins. The encoded protein is a type II integral membrane protein found in the Golgi body. Two transcript variants encoding the same protein have been found for this gene. [provided by RefSeq, Jul 2008] (NCBI Entrez Gene Database, 8459)

Increased expression (206):
CCDC83, NPIPA8, C1QTNF9B, SMIM9, OR2AJ1, PROX2, TPSD1, TRPV6, SPINT3, ADRB3, NUGGC, BDKRB1, GATA3, GABRA6, ADH1C, CSAG2, TUBB1, GFAP, OR5V1, MISP, SACK1A, GBP4, ROPN1L, LOC102724877, SLC10A5,
FAM9C, PNLDC1, PRR22, CD300LF, HMX3, VN1R2, BNC1, ACOT12, MLN, PDC, OXT, HBD, UGT2A1, OR2AG1, GDF9, VIT, CLDN5, NXPE4, DAO, MAL, FCGR2A, FCER2, NR1I3, MSX1, LRRC73,
SLC45A2, CREB3L3, COXFA4L3, FOXI2, CDSN, CDKN2C, ELAVL4, FAM3B, PRG4, BLK, MOV10L1, TMEM151A, ZNF467, GFRA3, TMEM176A, ROPN1, ASIC4, AKR7L, CLEC12A, CD274, FOLR1, HLX, COX8C, GPR6, ZNF98,
STARD6, TPRX1, HLA-DQB2, THSD8, WNT7B, NUPR1, FOXE3, C2CD4B, FAM209A, CLEC4D, NPBWR1, CPA4, GOLGA6D, WFDC6, CAMK2A, DAAM2-AS1, CLRN2, SYNE3, REELD1, SLC13A5, CCL17, C20orf144, SRD5A2, CNGB1, OR9H1,
CIMAP1A, WNT10B, TYR, SLC25A31, LGALS12, TEKTL1, CSF1R, QRFP, PGR, NOBOX, TG, CHRNA2, PABPN1L, SPEGNB, CFAP97D2, CTRB2, CFAP206, SPNS3, ADAM29, F9, ACSM2A, LANCL3, CFAP97D1, FOXG1, CCDC166,
MYOZ2, RTL9, SGMS2, PASD1, APOA5, SPDEF, TMEM271, MT3, ANKRD2, CHAT, MAJIN, CSF3R, CLEC20A, HSPB7, AKAIN1, STAB1, APOB, IL17REL, MAGEA9B, FGF10, GLT6D1, IL33, FITM1, RHAG, NAT1,
SERPINB4, SHBG, CRTC2, ZBTB21, ZMAT3, TEKTIP1, STK33, WRAP73, ENTPD3, CORO1B, TDRKH, LTB4R, GRIN2B, NEDD9, RIBC1, TAF1D, SAT2, WNT5B, DBN1, PRSS51, SIRT1, JAK2, MPG, NOXRED1, TXN,
FAM135B, NR4A3, TNIP2, TUBB6, ZNF585B, PJA2, SMKR1, ZNF227, PNMA5, PCYT1B, XKR8, POLR1G, TNFSF12, TXNDC15, CD1D, ETV2, RASSF5, NAA40, ZIK1, HDAC4, SDHA, DYRK4, TOX2, NKRF, SKA2,
SUFU, PAF1, WDR31, THRAP3, YIPF2, SAMSN1

Decreased expression (104):
- RAD9B (RAD9 checkpoint clamp component B)
- TSPAN8 (tetraspanin 8)
- ADAMTSL2 (ADAMTS like 2)
- LOXL4 (lysyl oxidase like 4)
- CD52 (CD52 molecule)
- TAS2R46 (taste 2 receptor member 46)
- SPDYC (speedy/RINGO cell cycle regulator family member C)
- CCL5 (C-C motif chemokine ligand 5)
- CLCNKA (chloride voltage-gated channel Ka)
- TMEM191B (transmembrane protein 191B)
- PXT1 (peroxisomal testis enriched protein 1)
- OSGIN1 (oxidative stress induced growth inhibitor 1)
- ARL14EPL (ARF like GTPase 14 effector protein like)
- TRIM74 (tripartite motif containing 74)
- PEAK3 (PEAK family member 3)
- GOLGA8R (golgin A8 family member R)
- GOLGA8N (golgin A8 family member N)
- CPB2 (carboxypeptidase B2)
- SLC39A4 (solute carrier family 39 member 4)
- C2orf78 (chromosome 2 open reading frame 78)
- TMPRSS6 (transmembrane serine protease 6)
- PLCD4 (phospholipase C delta 4)
- BCL2L15 (BCL2 like 15)
- EPCIP (exosomal polycystin 1 interacting protein)
- BOK (BCL2 family apoptosis regulator BOK)
- RPS26 (ribosomal protein S26)
- ANKS3 (ankyrin repeat and sterile alpha motif domain containing 3)
- RAB3B (RAB3B, member RAS oncogene family)
- TMEM74B (transmembrane protein 74B)
- ADAMTS6 (ADAM metallopeptidase with thrombospondin type 1 motif 6)
- PCDHB14 (protocadherin beta 14)
- COMMD3 (COMM domain containing 3)
- CCDC92 (coiled-coil domain containing 92)
- PPFIBP2 (PPFIB scaffold protein 2)
- ORC4 (origin recognition complex subunit 4)
- FAM50B (family with sequence similarity 50 member B)
- NARS1 (asparaginyl-tRNA synthetase 1)
- GRHPR (glyoxylate and hydroxypyruvate reductase)
- S100A14 (S100 calcium binding protein A14)
- BMP2 (bone morphogenetic protein 2)
- MEIS2 (Meis homeobox 2)
- KCNK2 (potassium two pore domain channel subfamily K member 2)
- GPR34 (G protein-coupled receptor 34)
- ASB14 (ankyrin repeat and SOCS box containing 14)
- PITPNM2 (phosphatidylinositol transfer protein membrane associated 2)
- CST3 (cystatin C)
- AP2A2 (adaptor related protein complex 2 subunit alpha 2)
- PRKAA1 (protein kinase AMP-activated catalytic subunit alpha 1)
- SNX10 (sorting nexin 10)
- DYNC1H1 (dynein cytoplasmic 1 heavy chain 1)
- UNC13A (unc-13 homolog A)
- TSPAN16 (tetraspanin 16)
- KCNF1 (potassium voltage-gated channel modifier subfamily F member 1)
- FHOD1 (formin homology 2 domain containing 1)
- MSN (moesin)
- CARM1 (coactivator associated arginine methyltransferase 1)
- LOC124904542 (uncharacterized LOC124904542)
- MKLN1 (muskelin 1)
- SMARCB1 (SWI/SNF related BAF chromatin remodeling complex subunit B1)
- SAMD14 (sterile alpha motif domain containing 14)
- RPA1 (replication protein A1)
- SAMD13 (sterile alpha motif domain containing 13)
- NCOA5 (nuclear receptor coactivator 5)
- BCL11A (BCL11 transcription factor A)
- PRUNE1 (prune exopolyphosphatase 1)
- TRPC6 (transient receptor potential cation channel subfamily C member 6)
- TRIM28 (tripartite motif containing 28)
- FOXP1 (forkhead box P1)
- GBX2 (gastrulation brain homeobox 2)
- ZNF142 (zinc finger protein 142)
- CD300A (CD300a molecule)
- FCN3 (ficolin 3)
- UBE2W (ubiquitin conjugating enzyme E2 W)
- NIT2 (nitrilase family member 2)
- RYR1 (ryanodine receptor 1)
- RALGPS2 (Ral GEF with PH domain and SH3 binding motif 2)
- ABCB9 (ATP binding cassette subfamily B member 9)
- STEAP1 (STEAP family member 1)
- MYRIP (myosin VIIA and Rab interacting protein)
- MREG (melanoregulin)
- TPST2 (tyrosylprotein sulfotransferase 2)
- ANAPC10 (anaphase promoting complex subunit 10)
- CDC42EP4 (CDC42 effector protein 4)
- VPS33A (VPS33A core subunit of CORVET and HOPS complexes)
- PAFAH1B3 (platelet activating factor acetylhydrolase 1b catalytic subunit 3)
- HK1 (hexokinase 1)
- HPGD (15-hydroxyprostaglandin dehydrogenase)
- OR1F1 (olfactory receptor family 1 subfamily F member 1)
- TRAP1 (TNF receptor associated protein 1)
- CEP55 (centrosomal protein 55)
- MAL2 (mal, T cell differentiation protein 2)
- GPX2 (glutathione peroxidase 2)
- KLF13 (KLF transcription factor 13)
- CDC27 (cell division cycle 27)
- IFIT1 (interferon induced protein with tetratricopeptide repeats 1)
- TAX1BP1 (Tax1 binding protein 1)
- TBC1D15 (TBC1 domain family member 15)
- TMEM167A (transmembrane protein 167A)
- PNPLA3 (patatin like domain 3, 1-acylglycerol-3-phosphate O-acyltransferase)
- LPCAT4 (lysophosphatidylcholine acyltransferase 4)
- CCDC9 (coiled-coil domain containing 9)
- CCDC88A (coiled-coil and HOOK domain protein 88A)
- SLC10A1 (solute carrier family 10 member 1)
- PRSS50 (serine protease 50)
